Compound: naftopidil
Species: Homo sapiens
Database: DSigDB
Evidence: expression signature from Connectivity Map microarrays

Down in HL60 cells (22):
- FGFR2 (fibroblast growth factor receptor 2)
- TRHDE (thyrotropin releasing hormone degrading enzyme)
- ENO1 (enolase 1)
- UTP18 (UTP18 small subunit processome component)
- WSB1 (WD repeat and SOCS box containing 1)
- EEF1E1 (eukaryotic translation elongation factor 1 epsilon 1)
- PMCH (pro-melanin concentrating hormone)
- EEF1D (eukaryotic translation elongation factor 1 delta)
- RPE (ribulose-5-phosphate-3-epimerase)
- TRAM1 (translocation associated membrane protein 1)
- HSP90B1 (heat shock protein 90 beta family member 1)
- RAB2A (RAB2A, member RAS oncogene family)
- MCL1 (MCL1 apoptosis regulator, BCL2 family member)
- EIF5B (eukaryotic translation initiation factor 5B)
- VDAC3 (voltage dependent anion channel 3)
- PRRC2C (proline rich coiled-coil 2C)
- SAP30 (Sin3A associated protein 30)
- IFIT3 (interferon induced protein with tetratricopeptide repeats 3)
- SLC39A8 (solute carrier family 39 member 8)
- TXN (thioredoxin)
- KPNA5 (karyopherin subunit alpha 5)
- NUCKS1 (nuclear casein kinase and cyclin dependent kinase substrate 1)

Up in HL60 cells (4):
NR4A3, NR4A2, SIPA1L1, PDE4B

Up in MCF7 cells (2):
- ATF3 (activating transcription factor 3)
- OASL (2'-5'-oligoadenylate synthetase like)

Up in PC3 cells (2):
KDM7A RGL1
